Organism: Homo sapiens
Source: Enrichr library LINCS L1000 Chem Pert Consensus Sigs
Set type: genes differentially expressed after treatment with a drug or compound
Resource: https://maayanlab.cloud/sigcom-lincs/#/Download

Up-regulated or higher (247):
ABL1, ACADM, ACTG2, ADAMTS1, ADIRF, AHR, ALDH1A3, ALDH3A2, AMACR, AR, ASB13, AXL, BASP1, BCHE, BEX1, BEX4, BHMT, BNC2, BPI, BST2, C2CD5, CACNA1A, CALML3, CCL5, CCND1,
CCNF, CCP110, CD53, CD8A, CDC7, CDH2, CDH6, CDHR1, CEACAM6, CEACAM7, CEACAM8, CFB, CHD7, CHRDL1, CHST15, CHSY1, CIAPIN1, CLSTN2, CNN1, CNOT4, COCH, COLEC12, CORO1A, CRABP2, CRELD2,
CRISP3, CRYBG1, CSRP1, CSRP2, CST7, CSTA, CTBP1, CTPS1, CTSO, CX3CR1, CXCL12, CXCL14, CYP4B1, DACH1, DCT, DECR2, DEFB1, DEGS1, DHCR24, DKK4, DNMBP, DOCK10, DPEP1, DPYSL3, EHD3,
EHHADH, EIF1AY, ERBB4, ERI2, ESR1, F12, FAM234B, FBP1, FCER1G, FERMT1, FEZ1, FGF13, FGL2, FGR, FHL1, FZD10, G3BP1, GAD1, GALNT14, GAS7, GATA2, GBP1, GMPR, GNAS, GPR65,
GREM1, GZMK, HAT1, HBB, HCK, HK3, HMG20B, HMGCS1, HNRNPAB, HOXB7, HSD17B4, HSPB8, IFI16, IFI44L, IFT57, IKZF1, IL1RN, ISL1, ITGAM, IVNS1ABP, JADE3, JCHAIN, KCNJ16, KDM5D, KIAA0753,
KIF18B, KIF5C, KLK11, KLK3, L1CAM, LAMP5, LCN2, LDOC1, LEF1, LOXL2, LPXN, LRRC17, LTF, LYPD1, LYST, MAF, MAOB, MCTP1, MDC1, MEIS1, MEIS2, MNDA, MRPL20, MSMB, MTMR1,
NETO2, NKG7, NME4, NOP16, NR2F1, NREP, NVL, OLFM4, PAAF1, PAN2, PATZ1, PCCB, PCP4, PDLIM2, PDZD2, PDZK1IP1, PFAS, PIK3CD, PLAT, PLBD1, PLCB1, PMEL, PMEPA1, PNMA2, PPOX,
PPP1R3C, PRAME, PRKCA, PRPS1, PRUNE2, QDPR, QPCT, RAI2, RASSF4, RBKS, REPIN1, REPS2, RGS1, RGS4, RNASE2, RNASE3, RNF43, RPS4Y1, RRP8, RRS1, RTN1, S100A7, S100A8, S100A9, SAMHD1,
SCG5, SCGB2A2, SCUBE2, SEMA5A, SERPINB2, SH3BGRL, SH3TC1, SLC16A4, SLC22A4, SLC25A46, SLC2A5, SLC37A4, SLC5A6, SLC7A1, SLCO4C1, SLURP1, SMC6, SMCO4, SMYD3, SORBS1, SPARC, SPINK5, SPOCK1, SRGN, SRRD,
STK32B, SV2C, SYNCRIP, SYT1, TAPBP, TARP, TCN1, TFPI2, TGM2, TLR4, TMEM158, TMEM255A, TMEM45A, TOR1A, TRABD, TUBB2B, TYRP1, VCAM1, VCAN, WFS1, WLS, ZNF185

Down-regulated or lower (245):
DEPP1, FZD6, HPGD, F3, POR, ITM2C, SOD2, KRT20, GPR37, PLVAP, MTUS1, MAPK6, LBH, ATP6V1G1, KRT23, CNIH1, ZBTB35, MT1M, NUP85, POLR1D, AQP4, CHST1, YBX3, GABRP, LMO4,
ACYP2, ATP5PD, CLDND1, CCNB1, RSL24D1, LAMB3, GSDMB, BECN1, PLS3, TNNI2, ISLR, HYOU1, ID1, TSC22D1, NEFH, SLC7A11, FGB, PRPSAP1, NHERF1, MKNK1, ACTR10, GALNT3, ITM2A, ADM, CDKN1C,
NDFIP1, ASNS, FBXL12, COMP, IGFBP2, SI, CTSV, TXNL1, PLPP3, PTPN4, RBMS1, CST3, NTRK2, S100P, HSPG2, CAV2, PERP, ATP2B1, FBLN2, GRB14, ME1, GRAMD2B, SULT1A1, PNRC1, FST,
AKR1C2, JPT1, UPP1, SPINK1, SPON1, GCLM, MAP7, AKR1B1, CRK, EIF3K, RNF103, TM4SF20, UXT, HOXB2, ATF3, DHRS3, PSMG2, PLA2G2A, PIR, LITAF, ACP5, SNAI2, HOPX, SRPK2, AKR1B10,
DOCK9, GOT1, TOB1, CCNG2, PPP2R5E, HSD17B2, RBP4, SAT1, ERGIC3, SLC19A2, EPCAM, TNNC1, TSPYL5, RND3, JUP, PCSK5, PPM1A, ADA, MRPS7, BTG1, PDGFD, TBC1D31, CAVIN2, TTYH1, TPD52,
CCL20, MFGE8, ANXA4, RGS10, CHI3L2, HSPA8, IFRD1, LGR4, COXFA4L2, WSB1, SPARCL1, GLRX, PTX3, HOXC6, CYP26B1, OSER1, SLN, ZNF277, TRIM2, RPN2, TMBIM1, MYBPC1, NBPF10, RHOC, DDIT3,
TMEM204, SLC38A2, ENPP1, SULT1A2, MFAP5, MMP13, OSBPL3, RYR1, ESRP1, HTATIP2, ATP6V1C1, TXN, PELI1, CPD, UGP2, RNASE1, SH3YL1, IMPA2, LMBRD1, HSPA2, TXNDC9, ADAMTS5, GCNT3, CPA3, IER5,
SERPINF1, KLF6, FTH1, SELENOP, DSG3, IFNGR1, GABARAPL1, GAB2, PLPP1, IL15, ZNF91, LAPTM4B, SCRG1, SDC2, IL32, PEG3, WBP2, PSD3, ALDH1A1, COL15A1, SASH1, TNNC2, GRK5, ELP1, FAM3C,
COL2A1, KRT18, LGALS1, HMOX1, GCH1, AKR1C1, COPA, NQO1, DNAJB9, ZNHIT3, HOXB6, HERPUD1, UBE2B, TPGS2, SST, SRC, SUMO4, IL1R1, SFRP4, CA2, KLHL21, OLFML2B, GLUL, TIMM9, AKR1C3,
CHIC2, ITGB4, COX7A1, KDM3A, DAPK1, CHAC1, DSTN, DEPTOR, GSTP1, MMP9, GPX2, BAD, ISG20, CD55, MBOAT7, CDKN1A, HOMER1, ASS1, EN1, KRT7

Gene set: Mexiletine
